POGLUT1
Homo sapiens, Harmonizome dataset CM4AI KOLF21J CRISPRi Gene Perturbation Atlas

protein O-glucosyltransferase 1. This gene encodes a protein with both O-glucosyltransferase and O-xylosyltransferase activity which localizes to the lumen of the endoplasmic reticulum. This protein has a carboxy-terminal KTEL motif which is predicted to function as an endoplasmic reticulum retention signal. This gene is an essential regulator of Notch signalling and likely plays a role in cell fate and tissue formation during development. It may also play a role in the pathogenesis of leukemia. Mutations in this gene have been associated with the autosomal dominant genodermatosis Dowling-Degos disease 4. Alternative splicing results in multiple transcript variants. [provided by RefSeq, Apr 2014] (NCBI Entrez Gene Database, 56983)

Set type: gene perturbation
Association: gene-gene perturbation associations by differential expression of gene A following perturbation of gene B
Measurement: gene expression by RNA-seq

Increased expression (213):
RAET1E, HCRTR1, PRSS41, OR10A4, ADTRP, LRRC55, SLC15A5, CSMD3, EPHX4, SULT1A3, TXNDC2, TMEM176B, SLC16A11, HRH1, ZNF285, CFAP74, HTR6, NR1H4, SLC6A2, AKR7L, GPR55, SERPINA10, LILRB3, TLX2, C1GALT1C1,
OXCT2, SHE, TMEM121, CRYGB, CRYGA, B3GNT6, BMP2, VCX, ASGR2, RGPD3, GLRA3, PRODH, TNFSF13, SPINT3, C19orf38, C12orf71, SLC5A11, ADGB, BIRC3, NOTUM, CACNG1, REM1, FPR2, FAM90A11, DUSP29,
SLC49A3, CCN6, VEGFD, ANGPTL8, OTOS, YIPF7, MCHR1, CXCL13, GARIN1A, CHCT1, H2AC1, SPATA31H1, WASL-DT, C8orf90, LHFPL7, LY6L, GLYATL1B, CLEC20A, CFAP276, H2BW2, RHCE, TAF9B, TMPRSS4, SH3TC1, DMBX1,
ZIC4, CATSPER3, GOLGA6L4, IRF5, TLE6, RHOXF2, KLHL33, FAM186A, SPDYE16, NPFF, TBX10, FAM228A, OSTN, MS4A5, LRRN4CL, WNT9B, RBM44, EXOC3L1, ARMS2, COX7A1, HMX3, CLIC3, NPPA, OR56A3, OR56A4,
ZNF541, CTAGE9, CYSLTR1, CDHR5, NIPAL4, APOB, TIGIT, NGB, DCAF8L2, MAEL, ANKRD37, FZD9, HSPB9, KRT13, CASS4, TBPL2, SLC11A1, PAGE4, SNX31, B4GALNT2, CDH26, LGALS12, RASA4, SERPINB2, CASQ1,
SLC17A6, LRRC26, PLD6, ZGLP1, ARL13A, IL1A, GRIN3B, PLA1A, CATIP, TTC16, C20orf144, CHIT1, PRR36, GALNTL5, ACTR3C, MST1, CHTF8, TSSK1B, PITX1, PSMA8, C10orf90, GHRH, APOA5, TGM2, NRGN,
AGBL4, RAB7B, AHSG, ADRA1B, SAP25, HRG, LRRC38, ST8SIA4, ROM1, RTP3, POTEI, CFAP53, CYP2C19, PGM5, CLCA4, RTN4RL1, ITPKA, LEP, TIE1, KCTD18, DEDD2, APBB3, DLEC1, TSNAXIP1, C19orf85,
MDFI, ADD2, DLG1, AKAP12, CABLES1, ZNF565, TFAP2C, HELLS, ZSCAN1, OSER1, MFAP3L, LLGL1, TNFRSF1A, SLC35B4, KRIT1, CLDN3, B4GALT3, ACE, NPIPB4, TTPAL, LRRC37A3, SLC67A2, AGK, SFR1, HDAC5,
SAT2, SNRNP40, CCDC137, TNFRSF10D, CTR9, SH3PXD2A, NOL12, ZNF443, GNG3, TJP3, ATP1B1, C1GALT1, MKI67

Decreased expression (113):
C8orf74, FZD1, FAM47E, ACTR10, ABCC2, GOLT1A, PRKAG2, DIABLO, TTBK1, GCSAM, ERVFRD-1, TULP2, TNFRSF6B, NPTX1, STC1, KLHDC8B, SLC23A3, SIRT3, PLA2G10, CLNK, AADACL3, CLCNKA, TSKS, CLPSL1, APP,
NOG, GAPDHS, PABPC1L2A, LRRC19, NPIPB7, SCNN1D, SVBP, H3C13, GPRC6A, CPNE8-AS1, RHPN1, SLC31A2, SSC5D, POGLUT1, PRRT1, SH2D4B, LECT2, BTNL8, S1PR5, KLF9, SOX8, CRB3, COPG2, FAM171B, NR6A1,
MTURN, SMARCA2, ZNF714, AK1, FAM229A, CDCA4, BEST2, DCTN5, ZNF561, ENDOD1, MISP3, FOXO6, PTCHD4, GCSH, U2AF2, TYW1, SMTNL2, FSD1L, MOB3C, AIMP1, FAM149A, C6orf141, RIMKLB, CRACD, ZNF337,
SPATA21, FSTL5, CYB5D1, ANKUB1, ATP5MC3, GNG11, DSC2, GRIK1, VIPR1, MAP3K11, AP2A2, AVIL, H2AC13, LIAT1, CFAP20, ARPC1A, RNF157, FIBCD1, TM4SF18, NOVA2, RTL8A, ENTPD4, CEACAM19, FGF13, BID,
TAF6, RPL36A, ZNF623, ZNF75A, PSMD4, TBC1D22B, CDC7, CHMP7, CFAP418, LHFPL3, PPP2R2B, SNAP23, PCF11
